Organism: Homo sapiens
Source: Harmonizome dataset Carcinogenome Chemical Perturbation Carcinogenicity Signatures
Set type: small molecule perturbation
Association: gene-small molecule perturbation associations by differential expression of gene following small molecule perturbation
Measurement: gene expression by L1000 assay

Increased expression (755):
DUSP11, HERC6, PDLIM1, CERK, COMP, MNAT1, TIMM17B, MX1, GLCE, KLHL21, NUDT19, HSD17B11, TIAM1, VCPIP1, CDH8, GPALPP1, AMDHD2, CXCR1, FPR2, NLGN4X, IRF2, FCGRT, CXCR4, CASP5, KCNG2,
MCPH1, SCGB1A1, TRIM21, CIAO3, HROB, RPL39L, ST6GALNAC2, WDR25, STATH, NOTCH1, KCND1, BTNL3, SLC25A14, SLC22A4, ZNF586, IL19, GALR2, VGLL4, WIF1, MUC7, CHRNE, ABHD4, STIMATE, FGFR4, GPER1,
LRIG3, PTPRJ, EAPP, SCGN, PTPRT, DHX57, DNMBP, MYLK, CHP2, ADGRE3, CCL15, EFR3B, GNG13, TRAIP, TMPRSS15, POLE, CNPY3, TLR4, FGGY, WDR4, FGFR3, CXCR2, KRT36, ALKBH1, MEP1A,
SPAG4, WDHD1, PGPEP1, OGFOD2, EHMT1, CCP110, MIMS2, SUV39H1, RPH3A, ITGAX, EDN2, TET3, UGT2B17, CADM1, IL10, FBXO22, CCDC88C, ATAD5, USP5, SOD1, GPATCH3, FGF20, PROP1, DOCK5, SYNGR3,
SLC1A4, RRAGB, NTRK1, ARHGAP11A, PXMP2, TBC1D19, DCAF17, FKRP, ABHD3, BTNL8, ZNF592, RBL1, GSTM5, MARK3, LCN1, FOXRED2, SLC17A4, ZNF365, CD5, HDAC11, ARHGAP19, GUCA2A, NBAS, TOM1L2, KCTD11,
CBFA2T3, LRRC49, MAPK4, ZFP91, AIRE, PGLYRP1, PEX11A, CCL1, TMEM231, RAB4B, CENPQ, PCDHGA3, CEACAM4, SHH, LRRC19, TMA16, AGBL2, SKA1, MYO1A, PARPBP, SLC37A4, PPOX, SPINT4, TRAPPC13, GRM2,
SLCO1C1, GEMIN8, HKDC1, VSNL1, CDHR5, DOK3, OR1F1, SSX4B, ZEB2, GK, ZNF821, FCAR, IL22, DDX42, KCNJ13, CEP131, KRTAP2-3, SIPA1L1, PAX7, ACE2, COL18A1, BCL2L10, DKK4, DEFB126, DYNC1I1,
BMP8B, OPA3, LFNG, CALCB, ATXN7L1, NRBF2, ADPRH, CHAF1B, MKLN1, CASS4, GCA, ST8SIA4, EDDM3B, SLC30A10, CENPO, TFAP2B, HOXA3, COLQ, NR5A2, SNAP25, FRAT2, OAS2, TUBA4B, RARA, GIPC2,
BBS7, PHEX, OR10H3, STMN3, P2RY1, AOC2, IL5RA, APBA1, GUCA2B, TLR6, CLEC5A, KCNA10, SMR3A, COL11A1, CASP2, HHLA2, PARP11, NDUFAF7, CINP, KRT12, EBF2, CBL, GP6, PIERCE1, CBX7,
GAD1, PRTN3, MELTF, PRRG3, AGR2, IL12A, APBB1IP, PRDM5, ABHD6, ZNF227, TDRKH, DCTN1, SLC26A3, CRHR2, FRK, NCSTN, MCOLN1, PRR3, CHAMP1, MGAM, SIGLEC9, GNAT3, BCL2L14, AMHR2, HBB,
FABP1, MNS1, CCDC170, ELOVL4, GPR173, TAC1, VRK1, PRH1, GMIP, MTNR1B, HTR2A, SSTR1, USP11, OR52A1, SIGLEC5, HEYL, ZNF780A, KIF18A, OBSCN, APOBEC3F, HTN1, TRPV4, NOL10, ADAMTS7, CCDC22,
LINS1, HOXA1, POU3F1, CCDC9, ADGRG3, SLC25A20, GRM1, CHRM4, CHRNA3, PPP1R3A, PITX2, IFIT1, TUBA8, LAG3, COX15, KLHL36, RPAIN, DEFA3, MTM1, POM121L2, DDX51, CLEC4E, CD1B, SPATA31A3, PWP2,
SGCB, UGT2A3, COL21A1, BARX2, EYA3, ZMYM1, DUSP2, PFKL, GSTA3, ASPSCR1, PTCRA, TAS2R16, KRTAP1-3, NEURL1, MYH4, MEPE, SP8, ULBP1, POU3F3, CNTN5, ASCL2, FOXD2, ZBTB6, PRH1-TAS2R14, HOXC5,
THTPA, NUDT1, HBA1, ABCD2, CXCL2, KIF13B, FAM124B, SQOR, ANKRD40CL, CEP41, GABRQ, MIA, ADGRB1, ELAVL2, CCNO, XYLB, PFKFB4, NDP, EXTL1, ATP1A3, ZNF134, NECAP1, DLX4, NSUN7, SLC35F5,
CHRND, HNF4G, FAM120C, MORC3, FBXO41, PTBP2, KLRC4, INPP4A, DOCK1, MATN4, RPGR, SLC9A3, FGF12, RGS7, CPT1A, SYN1, COQ8B, CLDN15, BICRA, ZSCAN2, SCRG1, DUS2, NR0B1, CLXN, UNC5C,
APOL6, CAMKMT, CA4, RFX2, SV2C, SLC35H1, GABRA2, FN3K, MRLN, ZG16, FKBP14, CWF19L1, SLC16A8, ADCYAP1R1, GPRC5D, LGALS14, TSPO2, NRF1, PKLR, NEU3, TLX1, FZD8, MEP1B, SPATA17, ELSPBP1,
TRPM4, FAM193A, TEDC2, LHX6, KNL1, KDM4D, MYO19, CBARP, BEGAIN, POLK, WWOX, LPO, MX2, RAD51D, CACNG2, TSPAN6, ZNF492, PAX4, UBQLN2, ASF1A, CPNE6, MCF2, SYTL3, FPR1, MFAP3L,
OR1D4, LOC100996750, H2AB2, PTPRR, CFAP298, SEMA4F, SLC35A2, SEMA7A, OR1G1, NCAPH2, KIF15, ACOXL, PPCDC, CSF3R, MBIP, SUSD5, MPIG6B, RAB11FIP2, ZNF518A, PADI3, SLC6A11, CAMTA2, P2RX3, NEIL3, KRT31,
RGSL1, KANSL3, GDF5, XRCC3, COL14A1, IGHMBP2, HAND2, OR7A10, PJA2, ZBTB39, APOL5, TJP3, QPCTL, SLC66A3, TLR8, SUV39H2, SMIM8, SSX2, AIFM2, DIRAS2, MYH11, DIXDC1, ANTXR1, ASB4, GFRA3,
RAG1, MPO, LNPEP, RSBN1, NTN3, SDF2, PIK3R5, CEP97, FXYD7, KIF17, IKZF4, H2BC11, A1CF, CEP83, PHF14, NPY4R2, CPPED1, C5AR2, ZNF548, ZNF141, GUCY2C, WDR62, CHRNB4, PDZD7, ETNPPL,
ZNF157, TNFRSF10C, MEF2C, PSORS1C2, TOM1, RNF31, ADGB, KLHL9, OR2J3, PHOX2B, CYP4F2, TCEANC2, FAM110A, SIRT6, ACADS, GLP2R, POU3F4, CKMT2, VIL1, GNAT2, LMO1, CHEK1, PTGIR, ARHGEF16, IFT54,
FFAR2, GTF3C5, HIC1, PRAMEF12, C8G, NMUR1, ETS2, CMKLR1, FABP6, ASTE1, SMG9, KIAA1549L, TESC, AGO4, SSX1, CFTR, OR10H1, OSBPL7, GFI1, QTRT2, CHRNA10, MEGF9, ZCCHC4, IHH, EPHB2,
DNMT3L, OR2F2, ALMS1, COPS7A, TMC7, HOXC13, HTN3, MYH7B, KLF8, DNAL4, OR11A1, SH3PXD2A, EZH1, GPR25, ITGA4, CACNA1B, SLC6A6, ARR3, ELF2, KCNK13, ACSBG1, IL36A, IKZF2, KLHL29, EPHA7,
PPIL2, RCBTB1, GPT, OR12D3, STK32B, FAM13C, TAF5, TUBAL3, ZNF200, SCN10A, ZNF671, ZNF556, RAPGEF1, RUNX2, GJD2, MKS1, NIPSNAP3B, PRR7, CCKAR, HRH4, IKZF1, IRAG2, ATP8B3, FOXC2, GPR132,
DCAF4, DTNB, CRISP1, GATA2, GRK6, GCM2, HYAL4, DKK2, ANKRD34C, PARD6B, CFAP43, ABRAXAS2, TOP3B, XCR1, OASL, CEP72, CTNNAL1, PTH2R, LIM2, FRMD1, WDR47, LCT, KCNQ4, FAN1, FPGT,
SCLY, TEC, CAMK1G, OR7A17, IPO8, CALY, TCEA2, BPI, HTR1F, OR1E1, NECTIN4, NTNG2, CDC42EP4, REPS2, ABL2, DBNDD1, TSPAN8, CFAP74, MAGIX, CBX2, CDH20, IL22RA1, BFSP1, NUDT6, LTK,
PLCE1, TAAR2, SAFB, TLE3, GJA3, WNT5A, EDDM3A, TTLL7, OPN1SW, SIGLEC8, RAD51B, CHRNB3, RRH, SNX16, B9D1, LGSN, SSX3, SV2B, THUMPD2, F2RL2, EXOC6B, RYR2, ARID4A, THAP9, UNC93A,
GUCA1B, ART4, TP53AIP1, KLF3, AKAP10, EXD3, PRAMEF13, PAX1, SCN7A, PHF24, RAB40C, NOX3, FSTL4, LRCH1, SCT, DDC, ADAM7, DGUOK, ELP4, CD226, GABRB1, CFAP45, CLCA1, FERRY3, KCNB2,
TMEM131L, TMOD2, LRRTM2, TCTN3, CCL24, DLEC1, ELANE, TPGS1, VAV2, ZNF225, KALRN, ALDH18A1, FRAS1, HS3ST3A1, AQP8, GRPR, ZBTB33, ADRA1D, SMR3B, CCNJ, PCDHGA1, GRIK4, HSD17B2, ARHGAP26, AZU1,
SSBP2, TMEM101, E2F2, EPN2, LILRA5, KCNE1, OR2B6, EVC, TNIP3, CEACAM8, TTC21B, DMTF1, LILRA1, GFER, ATP8A2, DCUN1D4, SBNO1, NXPH3, CNNM1, STEEP1, HAUS5, USH2A, BAG4, KCNJ2, RAD51AP1,
RBFA, PCDH11X, GAS7, EVX1, CEP152

Decreased expression (136):
- HMGCS1 (3-hydroxy-3-methylglutaryl-CoA synthase 1)
- MSMO1 (methylsterol monooxygenase 1)
- KRT14 (keratin 14)
- STUB1 (STIP1 homology and U-box containing protein 1)
- TNIP1 (TNFAIP3 interacting protein 1)
- CDC25B (cell division cycle 25B)
- TOMM20 (translocase of outer mitochondrial membrane 20)
- KEAP1 (kelch like ECH associated protein 1)
- TKT (transketolase)
- TARBP1 (tRNA guanosine 2 -O-methyltransferase TARBP1)
- OXA1L (OXA1L mitochondrial inner membrane insertase)
- KHDC4 (KH domain containing 4, pre-mRNA splicing factor)
- SNX6 (sorting nexin 6)
- LDHD (lactate dehydrogenase D)
- DNM1L (dynamin 1L)
- HACD3 (3-hydroxyacyl-CoA dehydratase 3)
- DSG2 (desmoglein 2)
- IARS2 (isoleucyl-tRNA synthetase 2, mitochondrial)
- ESF1 (ESF1 nucleolar pre-rRNA processing protein)
- TM9SF3 (transmembrane 9 superfamily member 3)
- GGPS1 (geranylgeranyl diphosphate synthase 1)
- ANKRD10 (ankyrin repeat domain 10)
- CDC42SE1 (CDC42 small effector 1)
- PUF60 (poly(U) binding splicing factor 60)
- RARS1 (arginyl-tRNA synthetase 1)
- CD81 (CD81 molecule)
- PARP2 (poly(ADP-ribose) polymerase 2)
- NSDHL (NAD(P) dependent 3-beta-hydroxysteroid dehydrogenase NSDHL)
- MT1X (metallothionein 1X)
- ADI1 (acireductone dioxygenase 1)
- GNPAT (glyceronephosphate O-acyltransferase)
- TUBA4A (tubulin alpha 4a)
- DYNLT3 (dynein light chain Tctex-type 3)
- PRPF4 (pre-mRNA splicing tri-snRNP complex factor PRPF4)
- COG4 (component of oligomeric golgi complex 4)
- FSTL1 (follistatin like 1)
- ACOT9 (acyl-CoA thioesterase 9)
- SAA2 (serum amyloid A2)
- POMP (proteasome maturation protein)
- SSR4 (signal sequence receptor subunit 4)
- UTP18 (UTP18 small subunit processome component)
- COTL1 (coactosin like F-actin binding protein 1)
- BASP1 (brain abundant membrane attached signal protein 1)
- EIF3H (eukaryotic translation initiation factor 3 subunit H)
- SLC35F2 (solute carrier family 35 member F2)
- HOXA5 (homeobox A5)
- ERCC3 (ERCC excision repair 3, TFIIH core complex helicase subunit)
- TES (testin LIM domain protein)
- YME1L1 (YME1 like 1 ATPase)
- MRPS16 (mitochondrial ribosomal protein S16)
- CCDC86 (coiled-coil domain containing 86)
- MT2A (metallothionein 2A)
- LSM8 (LSM8 homolog, U6 small nuclear RNA associated)
- COG7 (component of oligomeric golgi complex 7)
- TUBB6 (tubulin beta 6 class V)
- SQLE (squalene epoxidase)
- DYNC1I2 (dynein cytoplasmic 1 intermediate chain 2)
- PSMD14 (proteasome 26S subunit, non-ATPase 14)
- CMPK1 (cytidine/uridine monophosphate kinase 1)
- LAP3 (leucine aminopeptidase 3)
- CTSB (cathepsin B)
- SLC25A46 (solute carrier family 25 member 46)
- UQCR10 (ubiquinol-cytochrome c reductase, complex III subunit X)
- SERPINE1 (serpin family E member 1)
- KIF14 (kinesin family member 14)
- TOM1L1 (target of myb1 like 1 membrane trafficking protein)
- CNDP2 (carnosine dipeptidase 2)
- IDI1 (isopentenyl-diphosphate delta isomerase 1)
- GNAS (GNAS complex locus)
- UBE3C (ubiquitin protein ligase E3C)
- CDV3 (CDV3 homolog)
- NUP85 (nucleoporin 85)
- NPDC1 (neural proliferation, differentiation and control 1)
- UCHL3 (ubiquitin C-terminal hydrolase L3)
- TAF5L (TATA-box binding protein associated factor 5 like)
- POLR2I (RNA polymerase II subunit I)
- KRT18 (keratin 18)
- COLGALT1 (collagen beta(1-O)galactosyltransferase 1)
- C1QBP (complement C1q binding protein)
- LDHB (lactate dehydrogenase B)
- RAD23B (RAD23 nucleotide excision repair protein B)
- TSPAN4 (tetraspanin 4)
- RBM34 (RNA binding motif protein 34)
- FASTKD5 (FASTK mitochondrial RNA regulator 5)
- ITGAE (integrin subunit alpha E)
- DHRS7 (dehydrogenase/reductase 7)
- POLR3E (RNA polymerase III subunit E)
- PTX3 (pentraxin 3)
- CAP1 (cyclase associated actin cytoskeleton regulatory protein 1)
- PTTG1 (PTTG1 regulator of sister chromatid separation, securin)
- B3GNT3 (UDP-GlcNAc:betaGal beta-1,3-N-acetylglucosaminyltransferase 3)
- PCNA (proliferating cell nuclear antigen)
- ENOPH1 (enolase-phosphatase 1)
- GTPBP4 (GTP binding protein 4)
- RPL36AL (ribosomal protein L36a like)
- ERGIC2 (ERGIC and golgi 2)
- DHTKD1 (dehydrogenase E1 and transketolase domain containing 1)
- UBA52 (ubiquitin A-52 residue ribosomal protein fusion product 1)
- SGK1 (serum/glucocorticoid regulated kinase 1)
- GNL3 (G protein nucleolar 3)
- PARP1 (poly(ADP-ribose) polymerase 1)
- DEGS1 (delta 4-desaturase, sphingolipid 1)
- RGS2 (regulator of G protein signaling 2)
- KPNA2 (karyopherin subunit alpha 2)
- SEC61G (SEC61 translocon subunit gamma)
- MKNK2 (MAPK interacting serine/threonine kinase 2)
- RAB38 (RAB38, member RAS oncogene family)
- CAPZA1 (capping actin protein of muscle Z-line subunit alpha 1)
- MMADHC (metabolism of cobalamin associated D)
- FIS1 (fission, mitochondrial 1)
- COPB1 (coat protein complex I subunit beta 1)
- TBC1D4 (TBC1 domain family member 4)
- VMP1 (vacuole membrane protein 1)
- CHORDC1 (cysteine and histidine rich domain containing 1)
- TAX1BP3 (Tax1 binding protein 3)
- BZW1 (basic leucine zipper and W2 domains 1)
- WWC1 (WW and C2 domain containing 1)
- PTEN (phosphatase and tensin homolog)
- SPG7 (SPG7 matrix AAA peptidase subunit, paraplegin)
- SMURF2 (SMAD specific E3 ubiquitin protein ligase 2)
- GUK1 (guanylate kinase 1)
- TNFAIP3 (TNF alpha induced protein 3)
- MRPS2 (mitochondrial ribosomal protein S2)
- DLST (dihydrolipoamide S-succinyltransferase)
- TRAPPC3 (trafficking protein particle complex subunit 3)
- AHCTF1 (AT-hook containing transcription factor 1)
- UTP3 (UTP3 small subunit processome component)
- GTPBP8 (GTP binding protein 8)
- ARPC1B (actin related protein 2/3 complex subunit 1B)
- RPL38 (ribosomal protein L38)
- CIAPIN1 (cytokine induced apoptosis inhibitor 1)
- CDC20 (cell division cycle 20)
- TRIP12 (thyroid hormone receptor interactor 12)
- CHIC2 (cysteine rich hydrophobic domain 2)
- VCAN (versican)
- TXLNA (taxilin alpha)

Gene list: CRCGN016_MCF10A.TP53.M_24H:C10
pcb126 with tbt perturbation at 24 h in MCF10A.TP53.M (Carcinogenome)
